Gene list: cadmium CID 23973 human GSE20320 sample 2550
Species: Homo sapiens
Database: Enrichr library Drug Perturbations from GEO
Study: GSE20320
Set type: genes differentially expressed after treatment with a drug or compound
Resource: http://www.ncbi.nlm.nih.gov/geo/

Up-regulated or higher (299):
EDNRA, BMP5, XIRP2, SNORD115-38, LDOC1, C1QTNF3-AMACR, OR6B1, LOC100131496, SAGE1, NEUROD4, PRDM7, POU2AF2, S100A3, OR52R1, B3GALNT1, FAM167A-AS1, OR51G2, KRT34, CFAP119, YPEL1, USP29, SHISAL2B, PIERCE1, OR10G7, SDS,
LPAR1, MIR487A, LTK, SCUBE2, PLA2G10, LOC728323, SPRR1A, OR4D5, GRPR, LCE1B, ANKRD22, DND1, GHRHR, IGLV6-57, LOC100130713, MIR23B, ARHGAP32, STK31, TPRX1, NFAM1, C20orf204, MIR431, TSPAN18, PCDHB1, FAHD1,
LYZL1, LOC727924, TRIM42, OR56A1, TBL1Y, DKFZP434E1119, ATP1A3, NEK5, DCAF12L1, XKR5, OR52N4, FGF13, AQP4-AS1, TFAP2D, CRISP3, DDX60, GRIK1-AS1, LTF, RFPL1, FGD1, FCGR2A, COLCA1, SPATA31F2P, FSTL4, LOC100130433,
STX19, TSSK2, EIF5A, FOXP3, CRLF2, CLEC4M, MT1H, CHRM1, KRTAP7-1, LOC284837, CAPNS2, TTR, OR4M2, HMGCS2, OR3A1, AQP4, MARCHF8, IGSF9B, DSCR4, BCORP1, LINC00200, TDRG1, PNLDC1, OR5W2, ATP1B3,
FLJ44838, SULT2A1, ZNF473CR, SPATA6L, NID2, MT1L, DSG1, RASEF, TTTY13, NUP62CL, LOC284379, MIRLET7D, MNS1, GJA1, APH1B, MT1G, SCD5, LINC00161, SLC16A11, OR2M5, VN1R2, ARAFP2, APOL4, XCL2, NCR3LG1,
CAPN13, CIBAR1, ANKRD36BP1, SLC25A51P1, CST1, DGAT2L6, SNORD114-26, LOC100129449, KRTAP10-9, DUOX1, LINC00315, VTCN1, LOC101928673, MIR16-2, FBXO15, ZC2HC1C, OR6Y1, SNORA70C, GPR146, NCCRP1, LINC01101, LINC00052, DEFB124, OR6C74, CLCNKA,
CASQ2, TMEM74B, PADI1, AMER3, MIR646HG, NFE4, KRTAP24-1, PPARG, ADCY10P1, OR13D1, OR10S1, REM1, MLANA, MPEG1, SLC39A10, CYP4A11, CTSE, GOLT1A, GASK1A, FLJ45248, KRT85, IGBP1P1, IGDCC4, HTR1E, LOC100132005,
KRTAP11-1, SOBP, CELP, OR51A2, MT2A, NODAL, CEACAM8, OR6B3, TRARG1, RCVRN, MAGEH1, MIR570HG, KRT35, FLJ38379, PPM1L, CSPG4P1Y, LIN28A, PYGO1, TMEM98, OR10A4, CASZ1, SLC2A12, FOXF2, GPHA2, CIROZ,
CCER1, CBLIF, GSTA4, SUMF1, BMP10, PSG6, NPCDR1, ABCC6, BMP8B, BDKRB1, ANKRD30B, BCAS1, OR10G2, DPY19L2, FLJ13744, ZNF493, TEKTL1, SPMIP8, LRFN1, AOC3, SMIM10, POU4F3, CPM, EIF4E1B, PPIEL,
ADIG, PGLYRP2, SERPINA3, KRTAP12-3, ZNF300P1, VIPR2, C9orf85, BBS12, PPFIA4, EBF2, THUMPD3-AS1, OFCC1, CLRN2, FAM184B, OR52K1, MAGEA5P, TMEM105, USH1C, PDE4D, MIR15B, TRGV7, MIRLET7A1, MDS2, NLRP8, KCNJ1,
PKIB, INPP4B, LINC02249, LOC100128775, C11orf86, TMEM51-AS1, KRTAP9-1, SEMA3B, AKR1D1, LAMP3, WNT8A, LOC157740, DNMT3L, LOC100131581, SALL1, RASSF10, TBC1D2B, DMBT1L1, ATP10A, CTTNBP2, XCR1, PDE6G, ZIM2, VNN1, VSIG4,
AKR1C2, ENPP6, TMEM229A, SLITRK2, OR1A2, LOC494127, KRTAP19-2, DCHS2, SULT2B1, KCNK13, BPIFA3, RPL23AP53, GNRHR2, NHERF4, KIAA1656, TECTA, PHLDB1, GADL1, PCSK2, LOC399851, GMCL2, MIR22, GABRG3, RNU5A-1

Down-regulated or lower (301):
TPD52L3 DEFB128 SNORD116-16 H2BC3 LINC00574 OR1D2 MTLN C2orf66 SNORA68 TRGV5 OR4N4 CFHR1 SPATA42 VTRNA1-1 SNORD116-1 RNF180 SNORD115-48 CXorf65 PRSS40A GIMAP1 CXXC4 SUPT20HL2 IQCF2 PSG4 LINC00189
MIRLET7C KRTAP21-1 PASD1 CYB5R5 SNORA49 DOK5 PRO2012 ZEB2 MTCL1 SCARNA6 GAGE2E H4C1 H2BC21 ZBTB42 FGF5 TRIM48 RFPL2 SFPQ HTR5A OR13C2 CLDN14 CATSPER2P1 GTF2H5 H2AC14 LOC100134822
OR4C46 C3orf36 ACOT6 GLB1L3 SNORD116-4 OR3A4P HPS6 ASIC2 CCL23 LINC01165 VTRNA1-2 TTC22 OR10K2 MFAP5 LOC441233 EPCAM LOC645188 ADD2 SCARNA22 TSC22D4 TAAR9 LINC02901 HEATR4 PXMP4 ZC3H11D
SNORD116-29 TCAF1 SSX8P DNAPTP3 NKX2-1 SH2D1A FNDC9 MAG FOLR3 FBP2 UBL4B SNORD37 LINC00272 SNORA73A ELOVL7 VWA5A SERPINA13P H2AC12 CCL2 ZNF529 SNORD115-14 LOC286359 ANKRD40CL RPPH1 SLC10A5
LOC100499221 SNORD116-6 ZNF99 IL36G KLHL1 XAGE3 EP400P1 SNORD116-28 RNU4-1 ACYP2 CLDN6 CYP4Z1 KLF3-AS1 RNU5F-1 KDELR3 ZNF75D RNU5B-1 N4BP3 SOX6 SNORA71C FSCB GRIA1 OR6S1 LOC400965 PAQR9
H4C6 APBA2 TMEM191A SCARNA13 TRIM50 RNU1-28P IYD IGHD OR9A4 NAP1L2 LOC100131510 ZNF439 RBMY2EP H4C12 UBALD1 MOCS1 LOC642947 PCDHB3 GPR21 SNORD115-31 CRTAM OR5B2 ENTPD3 RNU2-1 SND1-IT1
OR52A1 LRRD1 SNORD3D SNORD113-3 CD1E ZNF793 PCDHB14 GPRC5A LOC650157 ERVH-6 SPMIP11 IFNA21 CEP170P1 FLJ25694 RNU4ATAC CD177 OR5T2 MMP8 ADAM21P1 CARD6 ZCCHC13 MEFV CBLL2 PRAMEF6 GAL3ST4
ANO1 LRIT2 DDX53 MRGPRX4 LCN1 MIR208A ZNF544 ZNF154 RBP4 IFITM3 MAP7D2 MAB21L2 SCN9A SNORD116-23 AKR1C3 SNORA20 MED27 PTGDR2 SNORA54 SNORD116-8 MBD3L1 OR5A2 SNORD116-9 SULT1A2 TES
RNU1-3 SLC6A16 NRP1 H3C3 NPFFR2 SCRN3 CCDC38 SNORD116-24 H4C3 KIR2DL2 SNORA64 PPEF1 LGALS13 MIR182 MEP1B FLJ45950 CLLU1 DSEL H4C2 ATP6V0D2 SNORD115-27 MMP3 P2RX7 MIR29C MIR137HG
LCE3C TCIM INKA1 RASL11A REEP6 LOC100287166 C11orf42 SNORD115-21 SLFN12L RNU5D-1 PGLYRP1 H3C7 CCNYL2 CDC14C ERVH-4 PPDPFL LOC100130876 KLF7 P3H2 BTF3P9 CYP3A43 CNGA3 UCP1 LOC100131796 ZC3H12B
OR13F1 SNX29P2 DUSP19 OK/SW-CL.58 PRPH2 SLC16A4 RMRP SPDYE3 ARMCX4 GPR22 RNU5E-1 GFOD2 ADCK2 RHOJ SLC6A2 KIR2DS5 PRKCH MIR517C MYCNOS SNORA22 CFHR3 RSPH9 FLJ45825 SLC1A2 GPS2
PTGIS IFNA5 DDX11L9 SNORD115-5 NDUFB3 KRTAP23-1 AFAP1L2 FER1L6-AS1 NLRP14 ZNF137P H4C4 MIR516B1 FOXN3 CCIN NAG18 TAS2R39 SIGLEC16 PRSS59P HTR3E TMEM232 RNU105B CMYA5 LINC00299 ITGA8 LINC00328
TEKT3
